# C2CD4C

Organism: Homo sapiens
Source: Harmonizome dataset CM4AI KOLF21J CRISPRi Gene Perturbation Atlas
Set type: gene perturbation
Association: gene-gene perturbation associations by differential expression of gene A following perturbation of gene B
Measurement: gene expression by RNA-seq

C2 calcium dependent domain containing 4C (NCBI Entrez Gene Database, 126567)

Increased expression (249):
HNF4A, NXPH4, ATG9B, PCDHB1, ATXN7L2, CYB561D1, HES3, SIRPB1, GJB5, PAX6, PAX7, XCL1, SPINK1, CYP2A13, XPNPEP2, ABCC3, SELPLG, EGFLAM, CARD16, NPAP1, FAM180B, FAM180A, SCGN, GPR52, PI16,
FNDC7, GRIA2, KCNMB1, ITIH2, PRDM1, NWD2, ATAD3C, DDX53, ACRBP, FAM81B, SOST, RHOJ, FXYD2, PSD2, LOC105378220, MYL3, ARHGEF15, FAM221B, KCNE1, CD68, TTLL2, MAGED4, SPDYE11, PTK6, LGALS4,
OVCH2, GRAP, IFI27, CIMIP7, TMOD4, ZAR1, OPRM1, SCEL, PDF, APOBEC3G, IFIT1B, TRIM34, NHLH1, ASB5, ABCA9, GIPC3, TTLL13, THSD8, SMIM45, H3C14, OR52P1, FYB2, AKAIN1, TERB1, FLACC1,
GPRASP3, MATCAP2, TMEM275, GATA6, SLC22A8, SDR16C5, IRF1, TLE6, OAS3, FOXD1, ZNF436, COX7A1, OR2A1, SMPDL3A, PRB1, P2RY2, FABP9, IRF8, CLEC3A, LGSN, LRRC72, SAMD11, RBM44, PGLYRP1, NR0B1,
ATP2B3, CLDN23, CCR8, PRRT4, C10orf67, MS4A6E, IRX3, PRSS54, VNN2, DGCR6, RTBDN, FAM163A, SLC7A9, RNASE10, C11orf16, SH2D4B, APOC2, DRD4, LMOD2, SYNE3, POF1B, TCF21, SERPIND1, PLA2G4E, GABRD,
AURKC, APOF, GAL3ST2, TMEM132E, KCNK2, RAD21L1, CERKL, TAT, LYL1, TEKT1, ADAP1, TRHR, ABLIM3, KLHDC1, EXD1, GPRC6A, TTC29, DRC1, SLC17A3, SNAP91, SLC36A2, NKX6-2, BCL2L10, P2RX3, KLK14,
FSHR, TBX1, ZGLP1, DMRT1, B4GALNT1, DLX3, PRH2, DAW1, HSD11B1, GOLGA8K, TGM7, CHRM4, CBFA2T3, NKPD1, ANGPTL5, APOL6, ITPKA, OR2H2, ADAM20, PTPN7, GPNMB, PF4V1, CCNO, OTOGL, SLX1A,
LYST, LANCL3, LOXL4, PRSS53, MAPK11, GPD1, SLX1B, PSTPIP1, MT1M, VWC2L, ZNF396, WNT9A, SLC25A28, COL8A2, RAB25, SORT1, STMP1, BAZ1A, RASSF9, XK, PCDHGA8, DGKG, ADIRF, NBPF8, SGSH,
IFT70A, MEI1, ZNF398, SPDL1, RNF214, ZXDC, MLLT1, DYNLL2, STARD9, PRSS48, GABRA2, NELL1, PRKRIP1, VCPIP1, PCDHA13, RPS6KA3, SFPQ, CUL4A, CENPN, DYNLT2, HECW2, AHRR, L3MBTL4, KRT10, UBE2H,
SGO1, PLAC8, TTF2, GRIN3A, DNAJC7, RFXAP, ART5, UEVLD, LONRF1, FNDC3B, POP7, CCDC73, RBM26, SPINK5, RTL8A, TSC1, MTF1, ZNF780A, C11orf24, AK1, SPTLC2, CD302, CASP7, MAU2

Decreased expression (126):
- CR1 (complement C3b/C4b receptor 1 (Knops blood group))
- RGPD5 (RANBP2 like and GRIP domain containing 5)
- NOS3 (nitric oxide synthase 3)
- NOS2 (nitric oxide synthase 2)
- FGF18 (fibroblast growth factor 18)
- OR1F1 (olfactory receptor family 1 subfamily F member 1)
- NAP1L5 (nucleosome assembly protein 1 like 5)
- NDOR1 (NADPH dependent diflavin oxidoreductase 1)
- CFAP54 (cilia and flagella associated protein 54)
- NLRC5 (NLR family CARD domain containing 5)
- SYNM (synemin)
- AKR1D1 (aldo-keto reductase family 1 member D1)
- PKD1L1 (polycystin 1 like 1, transient receptor potential channel interacting)
- LBHD1 (LBH domain containing 1)
- TSSK6 (testis specific serine kinase 6)
- CRIP2 (cysteine rich protein 2)
- C9orf153 (chromosome 9 open reading frame 153)
- SHC2 (SHC adaptor protein 2)
- TTC21A (tetratricopeptide repeat domain 21A)
- RAMP3 (receptor activity modifying protein 3)
- BLOC1S3 (biogenesis of lysosomal organelles complex 1 subunit 3)
- CRB2 (crumbs cell polarity complex component 2)
- ZNF488 (zinc finger protein 488)
- GIP (gastric inhibitory polypeptide)
- CDH6 (cadherin 6)
- ZNF284 (zinc finger protein 284)
- SCX (scleraxis bHLH transcription factor)
- HCN2 (hyperpolarization activated cyclic nucleotide gated potassium and sodium channel 2)
- CRYBA4 (crystallin beta A4)
- HTR1B (5-hydroxytryptamine receptor 1B)
- SPAG4 (sperm associated antigen 4)
- APOLD1 (apolipoprotein L domain containing 1)
- SLC12A1 (solute carrier family 12 member 1)
- CLEC1A (C-type lectin domain family 1 member A)
- RIBC2 (RIB43A domain with coiled-coils 2)
- PPP1R13L (protein phosphatase 1 regulatory subunit 13 like)
- LRRC26 (leucine rich repeat containing 26)
- H2BC13 (H2B clustered histone 13)
- KIF1C-AS1 (KIF1C antisense RNA 1)
- ZSWIM1 (zinc finger SWIM-type containing 1)
- ZPBP (zona pellucida binding protein)
- HEYL (hes related family bHLH transcription factor with YRPW motif like)
- SLC22A5 (solute carrier family 22 member 5)
- PALS2 (protein associated with LIN7 2, MAGUK p55 family member)
- ESS2 (ess-2 spliceosome associated protein)
- WBP1 (WW domain binding protein 1)
- STAT5B (signal transducer and activator of transcription 5B)
- ZDHHC11 (zDHHC palmitoyltransferase 11)
- ADAMTS17 (ADAM metallopeptidase with thrombospondin type 1 motif 17)
- PRMT6 (protein arginine methyltransferase 6)
- ASPHD1 (aspartate beta-hydroxylase domain containing 1)
- TMEFF1 (transmembrane protein with EGF like and two follistatin like domains 1)
- FAM135A (family with sequence similarity 135 member A)
- DRC10 (dynein regulatory complex subunit 10)
- TTYH2 (tweety family member 2)
- BMP2 (bone morphogenetic protein 2)
- NPAS2 (neuronal PAS domain protein 2)
- PPP1R36 (protein phosphatase 1 regulatory subunit 36)
- IL6ST-DT (IL6ST divergent transcript)
- KDM4D (lysine demethylase 4D)
- ZNF311 (zinc finger protein 311)
- POLR2J3 (RNA polymerase II subunit J3)
- PDZK1 (PDZ domain containing 1)
- GABRG3 (gamma-aminobutyric acid type A receptor subunit gamma3)
- GRPEL1 (GrpE like 1, mitochondrial)
- POLR3C (RNA polymerase III subunit C)
- FIGN (fidgetin, microtubule severing factor)
- RIPOR2 (RHO family interacting cell polarization regulator 2)
- ZNF674 (zinc finger protein 674)
- MTARC1 (mitochondrial amidoxime reducing component 1)
- DOCK4 (dedicator of cytokinesis 4)
- PSMG4 (proteasome assembly chaperone 4)
- RAB32 (RAB32, member RAS oncogene family)
- RETREG3 (reticulophagy regulator family member 3)
- RAB11FIP3 (RAB11 family interacting protein 3)
- SLC29A4 (solute carrier family 29 member 4)
- CASKIN1 (CASK interacting protein 1)
- MALL (mal, T cell differentiation protein like)
- SYNE1 (spectrin repeat containing nuclear envelope protein 1)
- RASAL1 (RAS protein activator like 1)
- WDR31 (WD repeat domain 31)
- PLXND1 (plexin D1)
- TFCP2L1 (transcription factor CP2 like 1)
- FOXL2NB (FOXL2 neighbor)
- DPYSL3 (dihydropyrimidinase like 3)
- LIPT2-AS1 (LIPT2 antisense RNA 1)
- RAI1 (retinoic acid induced 1)
- F13A1 (coagulation factor XIII A chain)
- NOTCH2NLA (notch 2 N-terminal like A)
- RNF149 (ring finger protein 149)
- NDUFS8 (NADH:ubiquinone oxidoreductase core subunit S8)
- KCNS3 (potassium voltage-gated channel modifier subfamily S member 3)
- ARL9 (ARF like GTPase 9)
- HTR3A (5-hydroxytryptamine receptor 3A)
- TRIL (TLR4 interactor with leucine rich repeats)
- SHANK1 (SH3 and multiple ankyrin repeat domains 1)
- OSCAR (osteoclast associated Ig-like receptor)
- TRAF1 (TNF receptor associated factor 1)
- FILIP1 (filamin A interacting protein 1)
- XPO1 (exportin 1)
- TOP6BL (TOP6B like initiator of meiotic double strand breaks)
- SPR (sepiapterin reductase)
- LRCH4 (leucine rich repeats and calponin homology domain containing 4)
- NIT2 (nitrilase family member 2)
- AP2B1 (adaptor related protein complex 2 subunit beta 1)
- THAP1 (THAP domain containing 1)
- GAN (gigaxonin)
- NCAPH2 (non-SMC condensin II complex subunit H2)
- TTC19 (tetratricopeptide repeat domain 19)
- FBXO10 (F-box protein 10)
- ERAP1 (endoplasmic reticulum aminopeptidase 1)
- CLDN10 (claudin 10)
- LOXL1 (lysyl oxidase like 1)
- ALDH2 (aldehyde dehydrogenase 2 family member)
- LEMD2 (LEM domain nuclear envelope protein 2)
- WWP1 (WW domain containing E3 ubiquitin protein ligase 1)
- VGF (VGF nerve growth factor inducible)
- LRRN2 (leucine rich repeat neuronal 2)
- MRS2 (magnesium transporter MRS2)
- ANAPC11 (anaphase promoting complex subunit 11)
- GUCY1B1 (guanylate cyclase 1 soluble subunit beta 1)
- CKLF (chemokine like factor)
- PMPCB (peptidase, mitochondrial processing subunit beta)
- DENND1A (DENN domain containing 1A)
- SEC24C (SEC24 homolog C, COPII component)
- SEMA6B (semaphorin 6B)
